Organism: Homo sapiens
Source: Harmonizome dataset LINCS L1000 CMAP Signatures of Differentially Expressed Genes for Small Molecules
Set type: small molecule perturbation
Association: gene-small molecule associations by differential expression of gene following small molecule perturbation
Measurement: gene expression by L1000 assay

Increased expression (30):
1060P11.3 ACAT2 ACLY ACSL1 CYB5A CYP1B1 CYP51A1 DHCR24 DHCR7 EBP ELOVL6 FADS1 FDFT1 FDPS GCH1 HBD HMGCR HMGCS1 IDI1 INHBA INSIG1 LDLR MSMO1 NSDHL SCD
SLC30A1 SQLE STAR THBS1 TM7SF2

Decreased expression (17):
ADD3, ANXA1, ARL4C, ASPN, CHI3L1, FMO2, HEY1, HLA-DPA1, IFI16, JCHAIN, LGALS3, MXRA5, MYOF, NXN, PSMF1, SOX11, TFPI2

Set: BRD-A15530910_SDZ 21009_VCAP_24.0_h_10.0_um
